Gene set: BRD-K56196992_-666_HT29_6.0_h_10.0_um
Species: Homo sapiens
Database: Harmonizome dataset LINCS L1000 CMAP Signatures of Differentially Expressed Genes for Small Molecules
Set type: small molecule perturbation
Association: gene-small molecule associations by differential expression of gene following small molecule perturbation
Measurement: gene expression by L1000 assay

Increased expression (50):
- 1060P11.3
- ADH1B (alcohol dehydrogenase 1B (class I), beta polypeptide)
- AQP3 (aquaporin 3 (Gill blood group))
- ARHGEF2 (Rho/Rac guanine nucleotide exchange factor 2)
- ATF3 (activating transcription factor 3)
- BASP1 (brain abundant membrane attached signal protein 1)
- C3 (complement C3)
- CAST (calpastatin)
- CCNG2 (cyclin G2)
- CEBPA (CCAAT enhancer binding protein alpha)
- COL10A1 (collagen type X alpha 1 chain)
- COL1A2 (collagen type I alpha 2 chain)
- CX3CR1 (C-X3-C motif chemokine receptor 1)
- DDIT4 (DNA damage inducible transcript 4)
- DHCR24 (24-dehydrocholesterol reductase)
- DKK3 (dickkopf Wnt signaling pathway inhibitor 3)
- DNAJC12 (DnaJ heat shock protein family (Hsp40) member C12)
- ELOVL6 (ELOVL fatty acid elongase 6)
- ENPP1 (ectonucleotide pyrophosphatase/phosphodiesterase 1)
- FADS1 (fatty acid desaturase 1)
- FADS2 (fatty acid desaturase 2)
- FBN1 (fibrillin 1)
- FDPS (farnesyl diphosphate synthase)
- FHL1 (four and a half LIM domains 1)
- GNG11 (G protein subunit gamma 11)
- HES1 (hes family bHLH transcription factor 1)
- HMGCR (3-hydroxy-3-methylglutaryl-CoA reductase)
- HMGCS1 (3-hydroxy-3-methylglutaryl-CoA synthase 1)
- HSD17B6 (hydroxysteroid 17-beta dehydrogenase 6)
- IDI1 (isopentenyl-diphosphate delta isomerase 1)
- IFI27 (interferon alpha inducible protein 27)
- IGF2BP3 (insulin like growth factor 2 mRNA binding protein 3)
- INSIG1 (insulin induced gene 1)
- ISG15 (ISG15 ubiquitin like modifier)
- LDLR (low density lipoprotein receptor)
- MSMO1 (methylsterol monooxygenase 1)
- NEAT1 (nuclear paraspeckle assembly transcript 1)
- NPY1R (neuropeptide Y receptor Y1)
- PEG10 (paternally expressed 10)
- PLAU (plasminogen activator, urokinase)
- PXDN (peroxidasin)
- RBP4 (retinol binding protein 4)
- SCD (stearoyl-CoA desaturase)
- SEL1L3 (SEL1L family member 3)
- SGCE (sarcoglycan epsilon)
- SPARC (secreted protein acidic and cysteine rich)
- SQLE (squalene epoxidase)
- TFF3 (trefoil factor 3)
- THBS2 (thrombospondin 2)
- TUBA1A (tubulin alpha 1a)

Decreased expression (5):
- CHI3L1 (chitinase 3 like 1)
- CXCL13 (C-X-C motif chemokine ligand 13)
- FOSL1 (FOS like 1, AP-1 transcription factor subunit)
- HOXA10 (homeobox A10)
- PLK1 (polo like kinase 1)
